# MGS1252 Murine embryonic limb buds Pax7 expressing cells E17pt5 v E12pt5 GSE52192

Organism: Mus musculus
Source: Enrichr library SysMyo Muscle Gene Sets
Set type: genes differentially expressed in disease samples or models against controls
Resource: http://sys-myo.rhcloud.com/

Down-regulated or lower (91):
Ackr3, Adgrb3, Adora2b, Apex1, Arxes1, Arxes2, Asns, Basp1, Bcl11b, Bex2, Ca14, Cadm1, Ccnd2, Cdc42ep4, Cdo1, Chd3, Cldn9, Cnn2, Crtam, Crym, Ctxn1, D430019H16Rik, Dipk1b, Dusp9, Efnb3,
Elavl2, Emb, Epcam, Epha4, Erbb3, Fam107a, Fgf9, Flrt3, Fmnl2, Fsd1, Grem2, Grik1, Gsta4, Haghl, Hmga2, Id1, Id2, Igf2bp1, Igfbp4, Kank4, Lcmt2, Limd2, Lrrn1, Macroh2a1, Macroh2a2,
Map2k6, Megf6, Mex3b, Mn1, Moxd1, Neto2, Nfatc4, Nicol1, Nkd2, Nmral1, Nup43, P4ha3, Pcdh17, Pgam2, Plekha8, Pnp, Prdm16os, Ptger2, Rbpms2, Rimklb, Riox1, Rps6ka1, Sbk1, Sema4g, Serpinf1,
Sfxn1, Shisa3, Sipa1l1, Slc12a7, Slc25a13, Slc29a4, Smoc1, St6gal1, Stox2, Sulf2, Tmem120a, Tshz2, Wfikkn2, Zfp239, Zfp334, Zfp719

Study: GSE52192
